Organism: Homo sapiens
Source: Enrichr library LINCS L1000 Chem Pert
Set type: genes differentially expressed after treatment with a drug or compound
Resource: https://clue.io/

Up-regulated or higher (62):
XBP1, ALG12, BAG4, CD81, CHRNA3, CACNB2, EP300, IKBKB, AXIN1, SYNGR3, CDKN2D, PTK2B, JMJD7, WWC2, COCH, CLN3, EPRS1, MVB12B, ANKRA2, CDH10, CRYGA, PRCP, HLF, HTRA1, BGN,
ARID1A, TMEM97, ASIC2, CAP1, P4HTM, BUB1, CALM1, CACNA1I, CCDC59, PTPN12, PPIL2, LYRM1, KYAT3, CASKIN2, CHST3, ALDH3A1, ADAM28, HEMK1, RFC5, ISL1, CERS4, GPR22, ANKRD12, IQGAP1, ITGBL1,
AK2, SYTL2, ATXN2L, SPAG7, CRYGB, AKT1, CD40, AKIRIN2-AS1, ARHGEF3, ARID5B, CRYGC, CD47

Down-regulated or lower (39):
- ABHD6 (abhydrolase domain containing 6, acylglycerol lipase)
- ADAM5 (ADAM metallopeptidase domain 5 (pseudogene))
- AGK (acylglycerol kinase)
- AOX1 (aldehyde oxidase 1)
- APOE (apolipoprotein E)
- ASGR2 (asialoglycoprotein receptor 2)
- ATP2A3 (ATPase sarcoplasmic/endoplasmic reticulum Ca2+ transporting 3)
- ATXN1 (ataxin 1)
- CALM3 (calmodulin 3)
- CCHCR1 (coiled-coil alpha-helical rod protein 1)
- CDC42 (cell division cycle 42)
- CDK2 (cyclin dependent kinase 2)
- CNPPD1 (cyclin Pas1/PHO80 domain containing 1)
- DIAPH1 (diaphanous related formin 1)
- DLEC1 (DLEC1 cilia and flagella associated protein)
- DNAJC9 (DnaJ heat shock protein family (Hsp40) member C9)
- DSG2 (desmoglein 2)
- EFCAB14 (EF-hand calcium binding domain 14)
- ETS2 (ETS proto-oncogene 2, transcription factor)
- GP2 (glycoprotein 2)
- HMBS (hydroxymethylbilane synthase)
- HMGN5 (high mobility group nucleosome binding domain 5)
- IGSF3 (immunoglobulin superfamily member 3)
- KARS1 (lysyl-tRNA synthetase 1)
- KIFBP (kinesin family binding protein)
- KRIT1 (KRIT1 ankyrin repeat containing)
- NAXD (NAD(P)HX dehydratase)
- NOP14-AS1 (NOP14 antisense RNA 1)
- NOTCH1 (notch receptor 1)
- NPY6RP (neuropeptide Y receptor Y6, pseudogene)
- NT5DC2 (5'-nucleotidase domain containing 2)
- OR2W1 (olfactory receptor family 2 subfamily W member 1)
- OXCT1 (3-oxoacid CoA-transferase 1)
- PPP2R5D (protein phosphatase 2 regulatory subunit B'delta)
- PTGER4 (prostaglandin E receptor 4)
- SNTB2 (syntrophin beta 2)
- STAT5B (signal transducer and activator of transcription 5B)
- TARBP1 (tRNA guanosine 2 -O-methyltransferase TARBP1)
- TMEM259 (transmembrane protein 259)

Set: CPC010 VCAP 24H-cyproheptadine hydrochloride-10.0
